COX7B
Homo sapiens, Harmonizome dataset LINCS L1000 CMAP CRISPR Knockout Consensus Signatures

cytochrome c oxidase subunit VIIb. Cytochrome c oxidase (COX), the terminal component of the mitochondrial respiratory chain, catalyzes the electron transfer from reduced cytochrome c to oxygen. This component is a heteromeric complex consisting of 3 catalytic subunits encoded by mitochondrial genes and multiple structural subunits encoded by nuclear genes. The mitochondrially-encoded subunits function in electron transfer, and the nuclear-encoded subunits may function in the regulation and assembly of the complex. This nuclear gene encodes subunit VIIb, which is highly similar to bovine COX VIIb protein and is found in all tissues. This gene may have several pseudogenes on chromosomes 1, 2, 20 and 22. [provided by RefSeq, Jun 2011] (NCBI Entrez Gene Database, 1349)

Link: https://ncbi.nlm.nih.gov/gene/1349
Set type: gene perturbation
Association: gene-gene associations by differential expression of gene A following perturbation of gene B
Measurement: gene expression by L1000 assay

Increased expression (250):
JCHAIN, AQP3, EFEMP1, NVL, ABHD4, SDC1, CHKB, IKZF1, PRKAR2B, CAMK2N1, CCL5, TXNDC9, ADI1, FGFR3, ENO2, HILPDA, DEFB1, FBLN1, PI3, TMT1A, SIRT3, UCHL1, PTCH1, AEBP1, DIPK1A,
TPD52, FGFBP1, TMEM45A, GZMA, CRIP2, MFAP4, FAM234B, CSTA, NIBAN1, IL2RG, BPHL, PTGES, XIC, S100A2, IGFBP2, ECI2, CEACAM6, CARMIL1, HSPA2, SPARCL1, GZMK, CA12, SLC6A8, ATP2B4, RPA3,
PRF1, DEGS1, CCNF, GJA1, ALDH1A3, MEIS2, XCL1, NXN, KRT6A, SERPINE2, CREBL2, DCXR, GZMB, NQO2, PTGIS, HSD11B2, GNLY, C1R, MDFIC, GOLPH3L, CLEC3B, CCP110, LPCAT1, GSTA4, SPINK5,
BPGM, FBXO3, SLC16A1, SLPI, DSP, ADH1B, SCNN1A, CXCL14, ANKS1B, CELSR1, HMGN5, MYBL2, TECR, PLTP, TMEM168, COLEC12, UAP1, TRAPPC3, RCAN2, PLGRKT, BIRC5, ST6GAL1, SPRR1B, AKR1B10, CXCL12,
NELL2, CCN5, EGLN3, SOWAHC, RPS5, SERPINF1, CCDC91, GLO1, LAPTM4B, ATP2A3, PPP3CB, LANCL1, KIF20A, SELENBP1, CD2, TICAM1, TMEM106C, SERPINB9, PCOLCE2, IFT52, NETO2, CEP70, ZNF395, CEACAM7, HIBCH,
SPON1, AMDHD2, COX7A1, PSIP1, DLGAP5, CYB5A, CYCS, FBXO28, KRT5, COL4A5, VPS72, NSL1, CD3D, PBX1, TMEM14A, NT5DC2, RMI1, FXYD3, EFHD1, PIR, TUBB2A, COBLL1, ITM2C, CDKN2C, POLE2,
CRNKL1, STAU2, APIP, AHCYL2, SSBP2, DLEU1, MRTFB, UNC13B, GZMH, CALML3, GINS1, CD9, KIFAP3, SYNPO, SRD5A1, TCEA1, ACTL6A, FRZB, DYNC2H1, FAM162A, JADE2, ZNF217, GPATCH8, F8, MFAP2,
CLC, PDGFRA, CBR4, NFE2L2, NYNRIN, STK39, PRR5, RPP40, DEPP1, MARCHF8, SEPTIN10, RSBN1, CDKN1B, KRT6B, ELF3, KLRB1, ENPP4, NEK4, MUC4, CRIPT, PLBD1, TSNAX, ASAP2, S100A7, JAG2,
PRKACB, CETN2, DCP2, ABHD10, ZCCHC10, CENPE, DNMT3B, MIA3, DENND1B, GPD1L, TGFBR3, S100A14, ECM2, DCK, PCK1, FECH, ADIRF, DBP, DAD1, STAT4, STXBP1, SERPINI1, SAR1B, RNF5, RALGAPA1,
LIMA1, EHMT2, VCAM1, ASH2L, PDCD4, HTRA1, TDP2, SPRR1A, CRELD2, UGT2B17, CD8A, TNFAIP8, CISH, DHRS3, EHD2, PALM, RB1, FNBP1L, KRT1, CDC20, SEMA3C, SUPV3L1, PPL, IRF4, IL10RA

Decreased expression (250):
CXCL8, RPS4Y1, POSTN, SAMD4A, HSPA1A, DKK1, MAP7, TENT5A, TNNC1, SGK1, BCL2A1, SLC1A1, CDKN1A, MET, BTF3P11, IFI6, TLR4, KCNJ16, NFKBIE, DYNLL1, MMP7, TNFRSF10B, NEAT1, TIMM9, TM4SF1,
RRAGD, MARCKSL1, SERPINA1, ISG15, CDC42EP3, KLHL41, PCP4, CCN2, CLDN1, EGR3, ACTA1, TFF1, IER5, BTG1, MYBPC1, BMP2, MYOT, NRCAM, ACOT9, IFI44L, CKM, AZGP1, ATP8A1, TSPAN8, SPRY2,
GADD45A, TNC, MYL1, CEBPB, STC1, INHBA, RNF128, RFTN1, CCNA2, MYL2, EGR2, KLF6, IL11, IRS1, RASGRP3, CRYAB, WIF1, SAT1, HHEX, ACSL1, HMOX1, TSPYL5, AGT, TMEM158, SMPX,
TESC, CDK5R1, LMO2, CSRP3, NT5E, TPM3, TTN, FHL2, DDX21, CHST11, TPBG, ABCB1, MOAP1, MYOZ2, ALCAM, DCBLD2, VNN1, DUSP10, AHR, LDB3, HBEGF, ADGRG2, ATF3, FHL1, KCTD14,
LIPG, TNNI2, CTSE, DUSP4, G0S2, AGRN, SNTB1, CREB5, MGLL, SLC7A11, LAT2, SLC6A14, FNDC3B, ITGA6, EGR1, PDZK1, LXN, AREG, TPD52L1, EDNRB, PDE8B, HACD1, SCARB2, ASAP1, SPATS2L,
HOMER1, PLA1A, PMAIP1, RPS6KA3, AP1S2, CAPN6, ENPP1, CHAC1, RBMS1, MYO1C, PLSCR1, USP6NL, QPCT, NEBL, ZBTB16, FLRT3, RGS13, ETS2, RTN2, SERPINE1, ELF1, FOXE1, CXCL5, PRR7, KYNU,
SWAP70, SLC35G2, MYBPC2, TPPP3, PCDH9, PRNP, BRD2, PSMB8, GNA13, TRIM22, PTPRE, CYRIA, ABHD2, TFPI2, CLCN4, LGR5, PAM, ATP1A2, KRT23, CTSZ, PODXL, RIPK2, SORBS2, LGALS3, TNNI1,
STUB1, EPS8, HSD17B2, TSHR, ACTC1, RND3, PDLIM4, CXCL1, DES, BID, IPCEF1, RELB, MITF, MSRB2, MYC, IRS2, KRT19, NNMT, PTN, SOX4, PCLAF, GDF15, TIPARP, MX2, NTRK2,
IFI44, LAMC2, PTTG1IP, EREG, PFKP, CDH2, OXTR, TNNC2, NBPF10, GSN, ARMCX1, EIF3D, TG, DYNC1LI2, APOLD1, CTSB, MAN2A1, YME1L1, EFHD2, MARCHF3, GOLGA8A, ENO3, DNAJC3, FOSB, PELI1,
ARMCX3, MYOM1, LRP2, PTPRM, PLA2G7, ABHD6, IL13RA2, SCD5, GAB2, TAOK3, RHOBTB3, PPP1R15A, GNAS, NECTIN3, RNF103, SALL1, TFF3, PPP1R16B, CCL20, AP1S1, CYP2J2, MAGEA3, SH3BP4, SLC2A3, KCNB1
